# 28d TAC

Organism: Rattus norvegicus
Source: Enrichr library TG GATES 2020
Set type: genes differentially expressed in rat or human cells and tissues after a compound
Resource: https://toxico.nibiohn.go.jp/english/

Genes (180):
Bdkrb2, Dusp6, Proser2, Galnt2, Thoc5, Ly6e, Myorg, Kif5a, C18h5orf46, Cyp4a8, Rhpn2, Adar, Isg15, Glod5, Nampt, Mafb, Slc14a2, Kcnd3, Cbln1, Tm7sf2, Napsa, Ifit2, Nrip1, Osbpl3, R3hdm2,
LOC100911030, Ferry3, Gpm6a, Pctp, Stat3, Mx1, Nr1d1, Fasn, Itga1, Aldh1a1, LOC102548472, Bnip3, Zfp90, Lrtm2, Nusap1, Gbp2, Ifrd1, Afmid, Atf7ip, Zfp354a, Nr0b2, Rnd3, Acer2, Trim36, Cyp4a3,
Hdac2, Igfals, Rap2c, Tyrobp, LOC100910973, Syngr3, Mfsd2a, Fgf1, Gpr146, Mgll, Nr1d2, Nipal2, Klkb1, Herc6, Pim3, Mme, Fancc, Klf9, RT1-Ba, Orc5, Fkbp5, Cybb, Flii, Grin2c, Foxo3,
Nfil3, Egr1, Tiparp, Extl1, Ppara, Kif20a, Pgpep1, Sgms1, Akr1c8, Clec4a1, Lepr, Plk2, Ppm1h, Eif2ak2, Il6st, Ier5, Pi4k2b, Tkfc, Gadd45g, Ptpn3, Jund, Aif1, Casp12, Cd300a, Gpr108,
Ugt2b1, ALDR5, Apoa4, Klrk1, Rapgef5, Cdc20, Ugt2b34l1, C15h8orf58, Gls, Vsig10, Fcgr3a, Cbfb, Fxyd1, Scrn1, Pklr, Letm2, Gnb3, H6pd, Nr3c1, Cldn10, Nfkbiz, Jun, Pdk4, Sdr42e1, Ephb6,
Pcsk5, Il6r, Mx2, Rtp4, Evc, Ell2, Abcg8, Laptm5, Ifi44l, Jag1, Gstt1, Rnf8, Ip6k2, Crem, Csrp1, Lpin1, Nuf2, Ifit3, LOC134484068, Sh3bp5, Irf7, Lox, Klf15, Adipor2, Bkgd,
Spc24, Ppard, Foxa2, Sybu, Usp18, Pex11a, Plpp6, Irf9, Cptp, Lypd1, Psmb10, Hyls1, Rasgef1b, S1pr2, Rt1-ec2, Sbk1, Stat1, Nr1i3, Phlda3, Cyp1a2, Klf4, Cry1, Plscr1, S1pr1, RT1-Db1,
Tsc22d3, Klf3, Ptprs, Igfbp2, Ccl5
